Organism: Homo sapiens
Source: Enrichr library RNAseq Automatic GEO Signatures Human
Set type: genes differentially expressed between conditions of a GEO RNA-seq study

Up-regulated or higher (250):
B2M, SLC46A1, GLA, ARL6IP1, CHKA, PSMD1, TNFRSF10D, CAP1, PTPRS, MYC, COX7B, VCP, RCC1, UBE2C, GSTO1, ATP2A2, TSPAN3, PDHA1, ALDOA, MT-CYB, GAL, BTN1A1, APOA1, FEN1, SMPD4,
AGPAT2, NSMF, MAT2A, ETFA, NDUFB3, SAMD5, ATP5MF, LRP2, XRCC6, FOXRED2, CLIC1, TENT5C, UBA1, HNRNPM, ANXA2, DUSP6, SLC38A2, IGFBP4, UNG, HSPE1, KITLG, ATP5MK, HACD3, SRSF2, TRIM28,
GNAI2, SPRED2, CDCA5, NOTCH3, VCAN, COL18A1, DUSP5, DHFR, PKDCC, ATP1B1, CCNE2, TUBA1C, TGFBR3, STMN3, GATA6, PNPLA6, TGFBR2, LSM3, DDX3X, MCM2, ATP5MC3, EIF4G1, EEIG1, SNRPG, EIF3I,
HNRNPA2B1, RP11-673C5.1, BCAP31, VWA1, BIRC5, INCENP, TUBB4B, PFKP, CDH6, SLC39A14, NHERF1, TUBB3, STMN1, MCM3, LMNA, POLE, MRPS7, TKT, PLOD3, COX6B1, AHSA1, PRSS23, PCYOX1, U2AF2, H2AZ1,
ESPL1, CD9, CDT1, KIF20A, SDCBP, MYADM, UHRF1, CALM1, TENT5A, TACC3, MKI67, SPTAN1, NUSAP1, EFNB2, ILF2, ARPC4, ATP5F1B, HSP90AA1, TNC, EIF3B, B4GALNT1, ALG8, CDCA3, SNRPD1, SPAG5,
FAM111B, HSPH1, TUBB2B, DBNDD1, CNTNAP2, MYL6, TICRR, IL1R2, JCAD, P2RY6, GPRC5B, HMGB1, PKM, FOSL1, NUCLEOLIN, SLC16A1, CLPTM1, NUP85, DDX21, HCFC1, PDGFRA, DDX39A, PRPF8, LDHA, PRC1,
PSMC1, DHX9, ETS2, LIG1, CTNNA1, CD99, SF3A1, MBOAT7, EBP, RAB3B, NASP, POLR2L, DLAT, APOB, HSBP1, DBI, SNRPD3, CDH17, PRDX1, GEMIN4, CCDC86, SMAD6, GOLM1, HNRNPK, LRPAP1,
RBM14, GLS, LGALS3, IQGAP3, DHX15, AK4, PPIA, RBM12, XRCC5, CBX3, FAM151A, PPT2, ACTL8, EHD1, NES, PPP1R10, RECQL4, CDCA8, USP5, MTND2P28, F11R, PTBP1, PPIB, POLR2A, PTMA,
CENPF, WDR77, PPIF, TMSB10, DRD2, KALRN, SPC25, PTTG1, VDAC1, UQCRH, ITGA2, PCNA, CDC42, DNAJA1, ECT2, NDUFS5, ENO1, CCNB1, PRDX4, SPRY4, PHB1, MTATP6P1, TOMM6, EIF4A1, HDAC1,
LGR5, NPTN, TUBB, COX6A1P2, PEPD, CCT3, UNKL, SLC12A2, DIAPH1, COLGALT1, SPTBN1, TMBIM6, RPN1, AGT, RELT, PSMD2, AUTS2, RNF43, CALR, NKD1, PGK1, LARS2, CCNF, RRM2, MBNL3

Down-regulated or lower (250):
ABCA1, ABCA3, ABCC6P1, ABITRAM, ACAD11, ACBD4, ACP6, ACSF2, ADAM28, AHSG, AKNA, AKTIP, ALDH1L2, ALS2CL, AMZ2, ANO1, ARFGEF3, ARFRP1, ARHGEF10L, ARHGEF2, ARRDC3, ASS1, BCAS3, BEND7, BEX2,
BIRC3, BIVM, C20orf96, C2orf15, C3, C5orf22, CAPN5, CARMIL3, CCDC91, CCNB1IP1, CCPG1, CEBPA, CEP57, CES1, CFAP36, CFB, CLGN, CLIP1, CLSTN3, CMTR2, CNOT6L, CNTNAP1, CSRNP2, CYB5R5, CYFIP2,
CYP27B1, CYP2R1, DDIT3, DDX50, DEPP1, DHX57, DLL1, DOCK6, DPH5, DYM, EDEM2, EME1, EML2, ERN1, F7, FAF1, FAHD2CP, FAM114A2, FAM161A, FAM220A, FAR2P2, FBXW4, FHIT, FRA10AC1, GAA,
GAB2, GFPT1, GOLGA2P7, GOLGA6L9, GPAM, GPCPD1, GPD1L, GPR108, GRIN2C, GSE1, H1-0, H6PD, HID1, HINT3, HKDC1, HSD17B14, IARS1, IBTK, ICA1, IFT52, IFT80, IGDCC4, INHBE, ISCU, ITPRID2,
KIF3A, KLF15, KLHDC7B, KLHL36, KYAT3, LACC1, LAMB2, LAMP3, LARP6, LINC01347, LONP1, LRRC37A16P, LRRC75A, MANBA, MAPK13, MERTK, MIA2, MPC1, MRPS31P5, MTMR6, MUTYH, MYCL, NBPF1, NBPF11, NBPF15,
NEBL, NEK1, NEURL3, NFIL3, NGLY1, NIBAN1, NIPSNAP1, NMNAT3, NPEPL1, NPR1, NR1D2, NR3C1, NSD3, NSUN7, NUDT16, NUDT7, P3H3, PABPC1L, PADI2, PARD3B, PCK2, PCLO, PCNX2, PECR, PEX1,
PHF21A, PHYH, PKN1, PLA2G12A, PLD3, PLEKHG4, PPIP5K2, PRDM4, PREPL, PRKAB2, PRODH, PRR15L, RAB29, RAB37, RAB3IL1, RASSF4, RBM39, RCBTB1, RGL3, RGPD8, RHOT1, RNF170, RP11-206L10.2, RP11-291L22.9, RP11-384K6.6,
RRAGD, RWDD2B, RYR1, SAT1, SEL1L, SEPHS2, SEPTIN7P2, SH3TC1, SHLD2P1, SHMT2, SIPA1L2, SLC15A1, SLC16A6, SLC16A9, SLC17A5, SLC25A12, SLC25A16, SLC7A2, SLC7A7, SLC9A8, SLCO2B1, SNHG32, SNX2, SNX30, SPG11,
SPINK1, SPSB2, STIMATE, STX16, SULT1C2, TCEAL4, TCF12, TENT2, TERF2IP, TET1, TFCP2L1, TIPRL, TJP3, TLCD2, TMC4, TMEM192, TMEM218, TMEM231, TMEM94, TRANK1, TRAPPC11, TTC39A, TXNL4B, UAP1L1, UFL1,
ULK2, UVRAG, VAMP2, VPS13C, VWA8, WSB1, XDH, XRRA1, ZC3H8, ZCCHC8, ZFAND1, ZFAND4, ZHX3, ZMIZ2, ZMYM5, ZNF204P, ZNF319, ZNF397, ZNF449, ZNF496, ZNF532, ZNF627, ZNF641, ZNF84, ZSCAN29

Gene set: Caco-2 Co-Treatment Lovastatin Ligands GSE130234 1
Study: GSE130234
